Gene set: CEP19
Species: Homo sapiens
Database: Harmonizome dataset CM4AI KOLF21J CRISPRi Gene Perturbation Atlas
Description: centrosomal protein 19kDa. The protein encoded by this gene localizes to centrosomes and primary cilia and co-localizes with a marker for the mother centriole. This gene resides in a region of human chromosome 3 that is linked to morbid obesity. A homozygous knockout of the orthologous gene in mouse resulted in mice with morbid obesity, hyperphagy, glucose intolerance, and insulin resistance. Mutations in this gene cause morbid obesity and spermatogenic failure (MOSPGF). This gene has a pseudogene on human chromosome 2. [provided by RefSeq, Apr 2014] (NCBI Entrez Gene Database, 84984)
Set type: gene perturbation
Association: gene-gene perturbation associations by differential expression of gene A following perturbation of gene B
Measurement: gene expression by RNA-seq

Increased expression (216):
GPR6, SCGB3A1, PRELP, CCL5, ZNF560, OR2J3, PAX3, FETUB, OLIG1, GABRA6, GABRA4, TMEM176B, PRICKLE4, NDRG1, EIF2B2, TMEM212, RNF17, OR11H4, ZBTB4, FAM167B, ROBO4, KLRK1, SLC16A11, MYOM3, ALPK2,
SLC39A5, LRRC61, NCCRP1, B3GNT8, LGALS9, CLEC14A, SP6, GYS2, ITIH6, LVRN, PRDM1, GNG13, DLL4, FAM221B, NRROS, NCKAP1L, ABCG5, GNAT2, PRODH, C1orf141, FSCN3, ARPP21, SPNS2, SLC22A7, CATSPERT,
GNGT2, ST6GALNAC2, SOHLH1, CAPN9, ASB11, SPRR2E, PDF, APOBEC3A, TMPRSS4, ACSL5, RAB6D, TMEM275, CATSPERH, OR2I1, LY6S, LOC124906010, MDFIC2, H4C14, SMIM31, SERTM2, MINDY4B, TRARG1, TSPAN8, HTR3C, LAMA4,
EDAR, SNX20, MAP1LC3C, DMP1, PCDHA2, CAPN14, ZNF99, SLC22A10, SYCP2, PDILT, MAG, CCDC92, CSAG2, SDR16C5, TAS1R2, CELA2A, MS4A13, S100B, EXOC3L1, PIWIL3, RASAL3, PDE1B, MS4A6E, SLC10A4, TEKT2,
CTNNA1, POF1B, RAD51AP2, CTRB1, ZDHHC11B, KLHL1, UBXN10, SMIM17, EXTL1, LCT, CH25H, HAMP, KCNS1, TCEA3, ESPNL, SEL1L2, OXGR1, EDN3, CXCR2, CDHR5, PTPN20, CCDC27, TTC9B, SST, DALRD3,
SERPINA6, LYL1, IL1B, IL36R, PHOX2A, CDHR4, KLHL41, WFDC1, IL9R, TMEM207, SLC11A1, CPA5, TAF7L, FNDC1, NACA2, PRSS54, GLB1L, GALNT5, LTN1, TNMD, TCN1, PADI6, PADI4, TGM4, NRGN,
NFRKB, CFI, ALDH8A1, PCDHGA12, CFB, TPH1, RBP4, CD22, RIIAD1, TEX35, LY6G5C, SYT9, GPR50, CCNA1, PITPNA, C10orf120, TIGIT, FBXO39, LAMB4, ARHGAP40, TSPAN32, ETV3L, DRC1, PRAP1, CLCA1,
LRRC74B, ACTR3C, TBC1D26, MAPK11, NPPA, DYNLT1, EMX1, IFRD2, EGFL7, SYTL2, SRF, ALX4, CNN1, PGBD1, ALX3, RBPJL, UROS, COLGALT1, PSMD13, PCP4L1, GCSAM, SIKE1, RANBP6, COQ5, ANKRD46,
HLA-DMB, TEAD2, CDH15, CCDC144A, USP7, C4orf46, INPP1, MAP3K7, CDK15, CPXM2, ZC3H6, PHLDA3, PMPCA, IFIT1, MRRF, SEPTIN11

Decreased expression (111):
- MMP24OS (MMP24 opposite strand)
- CNTNAP4 (contactin associated protein family member 4)
- COL16A1 (collagen type XVI alpha 1 chain)
- MANSC4 (MANSC domain containing 4)
- TUBB3 (tubulin beta 3 class III)
- EBNA1BP2 (EBNA1 binding protein 2)
- CCNB3 (cyclin B3)
- PLP2 (proteolipid protein 2)
- CHL1 (cell adhesion molecule L1 like)
- ZFP36L2 (ZFP36 like 2 zinc finger CCCH-type)
- CHD5 (chromodomain helicase DNA binding protein 5)
- PGBD4 (piggyBac transposable element derived 4)
- RSPH1 (radial spoke head component 1)
- ETV1 (ETS variant transcription factor 1)
- GMPPB (GDP-mannose pyrophosphorylase B)
- SLC16A12 (solute carrier family 16 member 12)
- RSPH6A (radial spoke head 6 homolog A)
- PCDHGA9 (protocadherin gamma subfamily A, 9)
- CLDN16 (claudin 16)
- SPI1 (Spi-1 proto-oncogene)
- SLC2A9 (solute carrier family 2 member 9)
- RPS2 (ribosomal protein S2)
- ABHD10 (abhydrolase domain containing 10, depalmitoylase)
- TPTE (transmembrane phosphatase with tensin homology)
- STAR (steroidogenic acute regulatory protein)
- FAM3D (FAM3 metabolism regulating signaling molecule D)
- NPIPA6 (nuclear pore complex interacting protein family, member A6)
- HMGCLL1 (3-hydroxy-3-methylglutaryl-CoA lyase like 1)
- MYBPHL (myosin binding protein H like)
- FAM167A (family with sequence similarity 167 member A)
- CYP2A13 (cytochrome P450 family 2 subfamily A member 13)
- HIGD1C (HIG1 hypoxia inducible domain family member 1C)
- OXER1 (oxoeicosanoid receptor 1)
- B3GAT2 (beta-1,3-glucuronyltransferase 2)
- LCP2 (lymphocyte cytosolic protein 2)
- EMP1 (epithelial membrane protein 1)
- PHF21B (PHD finger protein 21B)
- ZGLP1 (zinc finger GATA like protein 1)
- CALHM2 (calcium homeostasis modulator family member 2)
- PFN4 (profilin family member 4)
- EBF2 (EBF transcription factor 2)
- MAMDC4 (MAM domain containing 4)
- PROK2 (prokineticin 2)
- AKIRIN2 (akirin 2)
- MAP7D3 (MAP7 domain containing 3)
- TOMM20 (translocase of outer mitochondrial membrane 20)
- GPR137C (G protein-coupled receptor 137C)
- EXOC8 (exocyst complex component 8)
- CKMT1B (creatine kinase, mitochondrial 1B)
- CACNG7 (calcium voltage-gated channel auxiliary subunit gamma 7)
- C12orf75 (chromosome 12 open reading frame 75)
- VPS72 (vacuolar protein sorting 72 homolog)
- SLX4 (SLX4 structure-specific endonuclease subunit)
- OR2A42 (olfactory receptor family 2 subfamily A member 42)
- CCDC175 (coiled-coil domain containing 175)
- TPT1 (tumor protein, translationally-controlled 1)
- CLNK (cytokine dependent hematopoietic cell linker)
- LIX1L (limb and CNS expressed 1 like)
- FAT4 (FAT atypical cadherin 4)
- RPL35 (ribosomal protein L35)
- ASMTL (acetylserotonin O-methyltransferase like)
- CROCC (ciliary rootlet coiled-coil, rootletin)
- ADAMTS8 (ADAM metallopeptidase with thrombospondin type 1 motif 8)
- SRPK1 (SRSF protein kinase 1)
- PARS2 (prolyl-tRNA synthetase 2, mitochondrial)
- FDPS (farnesyl diphosphate synthase)
- PIN4 (peptidylprolyl cis/trans isomerase, NIMA-interacting 4)
- PUF60 (poly(U) binding splicing factor 60)
- RPSA (ribosomal protein SA)
- CENPT (centromere protein T)
- B4GALT3 (beta-1,4-galactosyltransferase 3)
- ETFA (electron transfer flavoprotein subunit alpha)
- CCDC62 (coiled-coil domain containing 62)
- CARD8 (caspase recruitment domain family member 8)
- ARID5A (AT-rich interaction domain 5A)
- IL20RB (interleukin 20 receptor subunit beta)
- CTBP2 (C-terminal binding protein 2)
- NFATC2 (nuclear factor of activated T cells 2)
- CDH23 (cadherin related 23)
- HIPK3 (homeodomain interacting protein kinase 3)
- KHNYN (KH and NYN domain containing)
- CHRM2 (cholinergic receptor muscarinic 2)
- NKAIN2 (sodium/potassium transporting ATPase interacting 2)
- RPS20 (ribosomal protein S20)
- FAM149A (family with sequence similarity 149 member A)
- ENDOD1 (endonuclease domain containing 1)
- CCNE1 (cyclin E1)
- PRDM11 (PR/SET domain 11)
- CDK10 (cyclin dependent kinase 10)
- DDX21 (DExD-box helicase 21)
- IPCEF1 (interaction protein for cytohesin exchange factors 1)
- PILRB (paired immunoglobin like type 2 receptor beta)
- ZCCHC2 (zinc finger CCHC-type containing 2)
- SRI (sorcin)
- PTEN (phosphatase and tensin homolog)
- HDGFL2 (HDGF like 2)
- MOSMO (modulator of smoothened)
- NUDT9 (nudix hydrolase 9)
- EME2 (essential meiotic structure-specific endonuclease subunit 2)
- ATP6V1G1 (ATPase H+ transporting V1 subunit G1)
- ISOC2 (isochorismatase domain containing 2)
- LSM1 (LSM1 homolog, mRNA degradation associated)
- RPS15 (ribosomal protein S15)
- TBC1D10B (TBC1 domain family member 10B)
- ALG11 (ALG11 alpha-1,2-mannosyltransferase)
- KDM3A (lysine demethylase 3A)
- SYDE2 (synapse defective Rho GTPase homolog 2)
- SNX19 (sorting nexin 19)
- CAV2 (caveolin 2)
- CEBPZ (CCAAT enhancer binding protein zeta)
- EPS8 (EGFR pathway substrate 8, signaling adaptor)
